3hr coumarin
Rattus norvegicus, Enrichr library TG GATES 2020

Set type: genes differentially expressed in rat or human cells and tissues after a compound
Resource: https://toxico.nibiohn.go.jp/english/

Genes (347):
Abcc3, Ackr4, Afg2a, Alkbh2, Amigo3, Ankrd24, Anks4b, Apex1, Por, Arhgap24, Arhgef37, Armc9, Asf1a, Asns, Tat, Atf3, Atf4, Atox1, Atp11a, Atrn, Atxn7l1, Aurkb, Baz1a, Bbs2, BCL2A1A,
Bmf, Btg2, C1h11orf24, C1h19orf12, C1h19orf48, C5h1orf210, C5l1, Calr3, Ccdc77, Ccnb1, Ccnd2, Ccng2, Cdc42ep3, Cdc45, Cdc73, Cenpf, Cenpq, Cep15, Cep76, Chac1, Chmp1b, Chn2, Ciapin1, Cimap1b, Cinp,
Clec2d2l2, Coq10b, Corin, Cped1, Creld2, Csnk1g3, Cstf3, Ctdsp2, Ctps1, Cxcl1, Cyfip2, Cyp7a1, Ddit3, Ddit4, Ddx18, Ddx21, Deptor, Dido1, Dnajb9, Dpy19l3, Dstl1, E2f5, Eif1a, Eif2ak3, Eif2b3,
Epb41l5, Epha2, Eps8l2, Ercc5, Etv1, Exo5, Fam149a, Fbxo30, Fbxo34, Fgf21, Fgfr3, Flii, Fmo1, Fnip2, Fxyd2, Fyb1, Fzd1, Gadd45a, Gar1, Gclc, Gdf15, Gjd3, Gls, Glyat, Glyctk,
Gnl3, Golt1b, Gpatch4, Greb1l, Gtf2h1, Gucy1b1, Hectd2, Herpud1, Hmgcr, Hmox1, Hnrnpdl, Hnrnpll, Homer1, Hsd3b7, Hspb8, Htatip2, Hycc2, Hykk, Id4, Ifi44l, Ifrd1, Ift70b, Igsf6, Il1r1, Impact,
Inhba, Insig1, Irx1, Isg20, Jam2, Jcad, Jun, Jund, Kcnj8, Kdm7a, Khnyn, Kif18b, Klf6, Klhl21, Lgsn, Lilra5, LOC100909928, LOC100910424, LOC100911534, LOC100911553, LOC100912041, LOC100912151, LOC100912167, LOC102546784, LOC102547700,
LOC102550246, LOC102554026, LOC102555400, LOC684841, Lpar6, Lpin1, Lrat, Lrig1, Lrig3, Lrrc28, Ly75, Lysmd3, Maff, Mafg, Mafk, Manba, Marcks, Mblac1, Mcm7, Mdm2, Me1, Meis1, METTL7A1, Micu2, Mid1ip1,
Mphosph10, Mrpl47, Mturn, Myc, Mylk, Myorg, Nacc2, Ndufaf4, Nfe2, Nfyb, Nifk, Nim1k, Ninj2, Nip7, Noct, Nol8, Nolc1, Nop56, Nop58, Nr1i3, Nr2f2, Nr5a2, Nuf2, Nupr1, Ogt,
Onecut2, Oplah, Omd, Pabpc1l2a, Pak1ip1, Parp4, Pcdh18, Pcmtd2, Pcnx4, Pcp4l1, Pdcd7, Pdia5, Pelo, Phldb2, Phtf2, Pik3c2g, Pip4k2a, Pkp4, Pla2g4a, Plekhb1, Pmepa1, Pold3, Polr1f, Poteml2, Ppan,
Ppat, Ppcs, Ppfibp2, Ppil4, Ppp1r10, Ppp1r15a, Pprc1, Pptc7, Prkd3, Proser2, Psmd14, Pus3, Pvr, Pxmp4, Pycard, Racgap1, Rad17, Raph1, Rasgef1b, Rassf1, RBM12B1, Rbm15b, Rbm34, Rdx, Reps2,
RGD1559600, Rhob, Riok2, Riox1, Rnf138, Rnpc3, Rpp38, Rps6ka3, Rreb1, Rrs1, Rsrp1, Sds, Senp7, Serf1, Serinc5, Sez6, Sgf29, Slc16a10, Slc16a12, Slc19a2, Slc1a2, Slc20a1, Slc22a8, Slc25a25, Slc2a1,
Slc38a2, Slc46a3, Slc7a1, Slc7a11, Slfn5, Smad3, Snrpa, Snrpd1, Sorl1, Spsb4, Srfbp1, Srsf5, Srxn1, St8sia3, Stard13, Stk17b, Sulf2, Tcf21, Tcf7l2, Tef, Tent5a, Tet3, Thoc5, Ticam1, Tmcc1,
Tmem176a, Tmem268, Tmem39a, Tnfaip2, Tnfaip8, Tnfrsf12a, Tp53rkb, Tppp, Trib3, Trim25, Trim26, Trmt6, Trmt61a, Tsku, Tspyl2, Tsr1, Ttc9c, Ttk, Ttpal, Txnrd1, Tyw1, Ube2d1, Uri1, Usp2, Utp25,
Utp3, Vnn1, Wdr3, Wdr43, Wipf1, Xiap, Ythdf2, Zbtb1, Zbtb21, Zeb2, Zfand2a, Zfc3h1, Zfp207, Zfp354a, Zfp568, Zfp592, Zfp639, Zfp846, Zkscan1, ZNF436, ZNF638, Znrf3
